Gene list: valproic acid-1222
Species: Homo sapiens
Database: Harmonizome dataset CMAP Signatures of Differentially Expressed Genes for Small Molecules
Set type: small molecule perturbation
Association: gene-small molecule associations by differential expression of gene following small molecule perturbation
Measurement: gene expression by microarray

Increased expression (97):
- ENTPD7 (ectonucleoside triphosphate diphosphohydrolase 7)
- AGO4 (argonaute RISC component 4)
- KLHL36 (kelch like family member 36)
- ARMCX2 (armadillo repeat containing X-linked 2)
- BCL2L11 (BCL2 like 11)
- ARTN (artemin)
- NFIB (nuclear factor I B)
- PKP3 (plakophilin 3)
- SERPINB3 (serpin family B member 3)
- USP7 (ubiquitin specific peptidase 7)
- OAS1 (2'-5'-oligoadenylate synthetase 1)
- MX1 (MX dynamin like GTPase 1)
- AGFG2 (ArfGAP with FG repeats 2)
- ICA1 (islet cell autoantigen 1)
- ZNF862 (zinc finger protein 862)
- DXO (decapping exoribonuclease)
- STAT1 (signal transducer and activator of transcription 1)
- FZR1 (fizzy and cell division cycle 20 related 1)
- VAC14 (VAC14 component of PIKFYVE complex)
- IFI44 (interferon induced protein 44)
- DDX60 (DExD/H-box helicase 60)
- RAB33A (RAB33A, member RAS oncogene family)
- SLC7A8 (solute carrier family 7 member 8)
- DZANK1 (double zinc ribbon and ankyrin repeat domains 1)
- SPATA6 (spermatogenesis associated 6)
- VWA5A (von Willebrand factor A domain containing 5A)
- DGCR11 (DiGeorge syndrome critical region gene 11)
- DEPP1 (DEPP autophagy regulator 1)
- ZNF277 (zinc finger protein 277)
- PACS1 (phosphofurin acidic cluster sorting protein 1)
- CFAP410 (cilia and flagella associated protein 410)
- IFITM1 (interferon induced transmembrane protein 1)
- CAPN10 (calpain 10)
- PVR (PVR cell adhesion molecule)
- PCOLCE (procollagen C-endopeptidase enhancer)
- WNT3 (Wnt family member 3)
- TFAP2C (transcription factor AP-2 gamma)
- PMS2P3 (PMS1 homolog 2, mismatch repair system component pseudogene 3)
- MIA2 (MIA SH3 domain ER export factor 2)
- MUC1 (mucin 1, cell surface associated)
- CD40 (CD40 molecule)
- RGS4 (regulator of G protein signaling 4)
- KCNJ8 (potassium inwardly rectifying channel subfamily J member 8)
- IFI44L (interferon induced protein 44 like)
- ING2 (inhibitor of growth family member 2)
- GNG7 (G protein subunit gamma 7)
- ST20 (suppressor of tumorigenicity 20)
- ESRRA (estrogen related receptor alpha)
- KLF4 (KLF transcription factor 4)
- CLEC4E (C-type lectin domain family 4 member E)
- PARP3 (poly(ADP-ribose) polymerase family member 3)
- CTDSPL (CTD small phosphatase like)
- PLD1 (phospholipase D1)
- MTUS1 (microtubule associated scaffold protein 1)
- RGS10 (regulator of G protein signaling 10)
- JUND (JunD proto-oncogene, AP-1 transcription factor subunit)
- NELL2 (neural EGFL like 2)
- EPM2A (EPM2A glucan phosphatase, laforin)
- NF2 (NF2, moesin-ezrin-radixin like (MERLIN) tumor suppressor)
- P2RY1 (purinergic receptor P2Y1)
- PAFAH2 (platelet activating factor acetylhydrolase 2)
- CEP164 (centrosomal protein 164)
- MAPK3 (mitogen-activated protein kinase 3)
- MX2 (MX dynamin like GTPase 2)
- GSN (gelsolin)
- PLXNA1 (plexin A1)
- USB1 (U6 snRNA biogenesis phosphodiesterase 1)
- KCNG1 (potassium voltage-gated channel modifier subfamily G member 1)
- AFF4 (ALF transcription elongation factor 4)
- EDA (ectodysplasin A)
- TIMM50 (translocase of inner mitochondrial membrane 50)
- RPL10 (ribosomal protein L10)
- OASL (2'-5'-oligoadenylate synthetase like)
- PDGFB (platelet derived growth factor subunit B)
- PAIP2B (poly(A) binding protein interacting protein 2B)
- GRK6 (G protein-coupled receptor kinase 6)
- PPIL2 (peptidylprolyl isomerase like 2)
- MFHAS1 (multifunctional ROCO family signaling regulator 1)
- OPLAH (5-oxoprolinase, ATP-hydrolysing)
- TRBC1 (T cell receptor beta constant 1)
- CNNM1 (cyclin and CBS domain divalent metal cation transport mediator 1)
- POM121L2 (POM121 transmembrane nucleoporin like 2)
- CLEC2B (C-type lectin domain family 2 member B)
- SMG5 (SMG5 nonsense mediated mRNA decay factor)
- WBP4 (WW domain binding protein 4)
- CCDC40 (coiled-coil domain 40 molecular ruler complex subunit)
- OSR2 (odd-skipped related transciption factor 2)
- IGFBP5 (insulin like growth factor binding protein 5)
- SIGLEC6 (sialic acid binding Ig like lectin 6)
- GEMIN7 (gem nuclear organelle associated protein 7)
- PRKDC (protein kinase, DNA-activated, catalytic subunit)
- TLE4 (TLE family member 4, transcriptional corepressor)
- BTBD7 (BTB domain containing 7)
- PPFIA3 (PPFI scaffold protein A3)
- GPRASP1 (G protein-coupled receptor associated sorting protein 1)
- PLK3 (polo like kinase 3)
- ALDOB (aldolase, fructose-bisphosphate B)

Decreased expression (98):
- CUL9 (cullin 9)
- DMTN (dematin actin binding protein)
- SLC2A8 (solute carrier family 2 member 8)
- BTBD2 (BTB domain containing 2)
- ANKEF1 (ankyrin repeat and EF-hand domain containing 1)
- PLCG2 (phospholipase C gamma 2)
- ZNF629 (zinc finger protein 629)
- NUBP2 (NUBP iron-sulfur cluster assembly factor 2, cytosolic)
- PRICKLE3 (prickle planar cell polarity protein 3)
- MTERF4 (mitochondrial transcription termination factor 4)
- PSKH1 (protein serine kinase H1)
- MMP13 (matrix metallopeptidase 13)
- PALMD (palmdelphin)
- SMPDL3B (sphingomyelin phosphodiesterase acid like 3B)
- DPH2 (diphthamide biosynthesis 2)
- GMEB1 (glucocorticoid modulatory element binding protein 1)
- XAB2 (XPA binding protein 2)
- ACADSB (acyl-CoA dehydrogenase short/branched chain)
- MFGE8 (milk fat globule EGF and factor V/VIII domain containing)
- APOLD1 (apolipoprotein L domain containing 1)
- KPNA5 (karyopherin subunit alpha 5)
- KLC2 (kinesin light chain 2)
- CTDP1 (CTD phosphatase 1)
- THBS3 (thrombospondin 3)
- TMC7 (transmembrane channel like 7)
- SLC25A10 (solute carrier family 25 member 10)
- IL17RB (interleukin 17 receptor B)
- LARP6 (La ribonucleoprotein 6, translational regulator)
- FBXL7 (F-box and leucine rich repeat protein 7)
- SCD5 (stearoyl-CoA desaturase 5)
- RGS17 (regulator of G protein signaling 17)
- MICALL2 (MICAL like 2)
- TRPM4 (transient receptor potential cation channel subfamily M member 4)
- NOL12 (nucleolar protein 12)
- NECAB3 (N-terminal EF-hand calcium binding protein 3)
- PLD2 (phospholipase D2)
- DYNC1I1 (dynein cytoplasmic 1 intermediate chain 1)
- ORAI3 (ORAI calcium release-activated calcium modulator 3)
- LZTR1 (leucine zipper like post translational regulator 1)
- ERF (ETS2 repressor factor)
- ARID3B (AT-rich interaction domain 3B)
- CCP110 (centriolar coiled-coil protein 110)
- ZNF574 (zinc finger protein 574)
- PMM1 (phosphomannomutase 1)
- CDK3 (cyclin dependent kinase 3)
- PCYT2 (phosphate cytidylyltransferase 2, ethanolamine)
- RANBP17 (RAN binding protein 17)
- H2AC17 (H2A clustered histone 17)
- NOTCH1 (notch receptor 1)
- MPP3 (MAGUK p55 scaffold protein 3)
- PLEKHF1 (pleckstrin homology and FYVE domain containing 1)
- OCLN (occludin)
- CFAP44 (cilia and flagella associated protein 44)
- APBB3 (amyloid beta precursor protein binding family B member 3)
- HOOK1 (hook microtubule tethering protein 1)
- NYNRIN (NYN domain and retroviral integrase containing)
- SNPH (syntaphilin)
- GLS2 (glutaminase 2)
- ZNF667 (zinc finger protein 667)
- CCL20 (C-C motif chemokine ligand 20)
- MAGEA6 (MAGE family member A6)
- HOXC13 (homeobox C13)
- PKN1 (protein kinase N1)
- BCL9 (BCL9 transcription coactivator)
- DNM1 (dynamin 1)
- EEIG1 (estrogen-induced osteoclastogenesis regulator 1)
- CNPY3 (canopy FGF signaling regulator 3)
- DNAJC1 (DnaJ heat shock protein family (Hsp40) member C1)
- FAM222B (family with sequence similarity 222 member B)
- NDE1 (nudE neurodevelopment protein 1)
- HSD17B14 (hydroxysteroid 17-beta dehydrogenase 14)
- HROB (homologous recombination factor with OB-fold)
- DGKD (diacylglycerol kinase delta)
- IL17RA (interleukin 17 receptor A)
- LYPD3 (LY6/PLAUR domain containing 3)
- DEPTOR (DEP domain containing MTOR interacting protein)
- SLC29A2 (solute carrier family 29 member 2)
- CHPF (chondroitin polymerizing factor)
- MAFG (MAF bZIP transcription factor G)
- CYP20A1 (cytochrome P450 family 20 subfamily A member 1)
- ZNF675 (zinc finger protein 675)
- HOMER2 (homer scaffold protein 2)
- MATN3 (matrilin 3)
- NFIX (nuclear factor I X)
- MCUB (mitochondrial calcium uniporter dominant negative subunit beta)
- TMEM132A (transmembrane protein 132A)
- THAP7 (THAP domain containing 7)
- CDKL3 (cyclin dependent kinase like 3)
- ERAP2 (endoplasmic reticulum aminopeptidase 2)
- CLCN2 (chloride voltage-gated channel 2)
- RHBDF2 (rhomboid 5 homolog 2)
- MOGS (mannosyl-oligosaccharide glucosidase)
- ACAD10 (acyl-CoA dehydrogenase family member 10)
- ANXA2P3 (annexin A2 pseudogene 3)
- TTLL12 (tubulin tyrosine ligase like 12)
- SCUBE3 (signal peptide, CUB domain and EGF like domain containing 3)
- EFNA3 (ephrin A3)
- CENPT (centromere protein T)
